LJP008 HA1E 24H-GSK-J2-10
Homo sapiens, Enrichr library LINCS L1000 Chem Pert

Set type: genes differentially expressed after treatment with a drug or compound
Resource: https://clue.io/

Up-regulated or higher (55):
- ALDH2 (aldehyde dehydrogenase 2 family member)
- BCL6 (BCL6 transcription repressor)
- BID (BH3 interacting domain death agonist)
- CA1 (carbonic anhydrase 1)
- CA2 (carbonic anhydrase 2)
- CD36 (CD36 molecule (CD36 blood group))
- CLU (clusterin)
- COL1A2 (collagen type I alpha 2 chain)
- COL5A2 (collagen type V alpha 2 chain)
- CSTA (cystatin A)
- DEGS1 (delta 4-desaturase, sphingolipid 1)
- DOCK10 (dedicator of cytokinesis 10)
- EPB41L3 (erythrocyte membrane protein band 4.1 like 3)
- FCN1 (ficolin 1)
- FGFR2 (fibroblast growth factor receptor 2)
- G0S2 (G0/G1 switch 2)
- GABRP (gamma-aminobutyric acid type A receptor subunit pi)
- GANAB (glucosidase II alpha subunit)
- GRN (granulin precursor)
- H2BC12 (H2B clustered histone 12)
- H2BC12L (H2B clustered histone 12 like)
- HOXB2 (homeobox B2)
- HOXB6 (homeobox B6)
- IGFBP2 (insulin like growth factor binding protein 2)
- IL7R (interleukin 7 receptor)
- KMO (kynurenine 3-monooxygenase)
- LTB (lymphotoxin beta)
- LYZ (lysozyme)
- MME (membrane metalloendopeptidase)
- MYBL1 (MYB proto-oncogene like 1)
- NELL2 (neural EGFL like 2)
- NRGN (neurogranin)
- PDCD4 (programmed cell death 4)
- PIK3R1 (phosphoinositide-3-kinase regulatory subunit 1)
- PLAUR (plasminogen activator, urokinase receptor)
- PRKAR2B (protein kinase cAMP-dependent type II regulatory subunit beta)
- PRR15L (proline rich 15 like)
- PTGDS (prostaglandin D2 synthase)
- QPCT (glutaminyl-peptide cyclotransferase)
- REEP5 (receptor accessory protein 5)
- RIN2 (Ras and Rab interactor 2)
- RNF130 (ring finger protein 130)
- SHTN1 (shootin 1)
- STEAP1 (STEAP family member 1)
- STIMATE (STIM activating enhancer)
- TARP (TCR gamma alternate reading frame protein)
- TBC1D9B (TBC1 domain family member 9B)
- TFPI2 (tissue factor pathway inhibitor 2)
- TPD52L1 (TPD52 like 1)
- TSPAN8 (tetraspanin 8)
- UCHL1 (ubiquitin C-terminal hydrolase L1)
- VCAN (versican)
- VNN1 (vanin 1)
- WNT5A (Wnt family member 5A)
- XIST (X inactive specific transcript)

Down-regulated or lower (34):
RHOBTB3 SCD FAM107A SFN CD59 KRT14 GTF3A LCN2 AKR7A2 ANGPT1 ID3 ECM1 ZNF395 TCIM ITGA6 MAFF KRT23 PRDX4 CD69 CFLAR SEL1L3 CADM1 DHRS2 CD58 ALDH1A3
SPAG4 H3-3B MDK PHYH ACKR3 PLA2G2A CSRP2 ETV1 LYPLA1
